Organism: Homo sapiens
Source: MSigDB 2026.2.Hs, computational perturbation signatures

Members (50):
- AFF3 (ALF transcription elongation factor 3)
- ANKRD44 (ankyrin repeat domain 44)
- AP1M1 (adaptor related protein complex 1 subunit mu 1)
- ARPP21 (cAMP regulated phosphoprotein 21)
- ATRNL1 (attractin like 1)
- BCL2 (BCL2 apoptosis regulator)
- CBX4 (chromobox 4)
- CCDC136 (coiled-coil domain containing 136)
- CERK (ceramide kinase)
- CNIH3 (cornichon family AMPA receptor auxiliary protein 3)
- DOCK10 (dedicator of cytokinesis 10)
- DUSP4 (dual specificity phosphatase 4)
- DUSP6 (dual specificity phosphatase 6)
- EDA2R (ectodysplasin A2 receptor)
- ETV5 (ETS variant transcription factor 5)
- FAM78B (family with sequence similarity 78 member B)
- FMNL2 (formin like 2)
- GDF11 (growth differentiation factor 11)
- GNG2 (G protein subunit gamma 2)
- GREB1 (growth regulating estrogen receptor binding 1)
- HPCAL1 (hippocalcin like 1)
- IFFO1 (intermediate filament family orphan 1)
- ITM2C (integral membrane protein 2C)
- KHDRBS3 (KH RNA binding domain containing, signal transduction associated 3)
- KIF3C (kinesin family member 3C)
- MAPRE2 (microtubule associated protein RP/EB family member 2)
- MROH8 (maestro heat like repeat family member 8)
- MSI2 (musashi RNA binding protein 2)
- NOAZFP (nucleolar atypical zinc finger)
- PHACTR1 (phosphatase and actin regulator 1)
- PPM1F (protein phosphatase, Mg2+/Mn2+ dependent 1F)
- PRR7 (proline rich 7, synaptic)
- PTPRN2 (protein tyrosine phosphatase receptor type N2)
- QDPR (quinoid dihydropteridine reductase)
- RASA3 (RAS p21 protein activator 3)
- S100B (S100 calcium binding protein B)
- SCFD2 (sec1 family domain containing 2)
- SH2B3 (SH2B adaptor protein 3)
- SLC20A1 (solute carrier family 20 member 1)
- SLC35B4 (solute carrier family 35 member B4)
- SPRY2 (sprouty RTK signaling antagonist 2)
- SPRY4 (sprouty RTK signaling antagonist 4)
- TBC1D14 (TBC1 domain family member 14)
- THRA (thyroid hormone receptor alpha)
- TSHZ1 (teashirt zinc finger homeobox 1)
- TTYH3 (tweety family member 3)
- VEZF1 (vascular endothelial zinc finger 1)
- WIPF1 (WAS/WASL interacting protein family member 1)
- ZCCHC24 (zinc finger CCHC-type containing 24)
- ZNF428 (zinc finger protein 428)

Gene set: GENES_CORRELATED_WITH_MSI2_DEPENDENCY
Genes correlated with the sensitivity to CRISPR knockdown of gene MSI2. The procedure to generate this gene set is as follows: we began by generating a CRISPR sensitivity vector using the negative relative cell viability readouts from the DepMap CRISPR screen (release 25Q3, Broad Institute) for gene MSI2. We aligned this dependency data with DepMap global mRNA expression data (CCLE mRNA, release 25Q3), retaining only the 1,106 cell lines present in both datasets. The overlapping samples were randomly partitioned into a Training Set (66%) and a Test Set (34%). Using an information-theoretic association metric, we quantified the association between the CRISPR dependency target and the mRNA expression of every gene in the training set. This process ranked genes based on how closely their expression aligned with the specific gene MSI2 CRISPR dependency. Subsequently, we performed a gene set optimization procedure. Using varying numbers of the top-ranked genes we constructed candidate gene signatures. We then computed the association of their ssGSEA-derived enrichment scores against the CRISPR target, and identified the gene set size that maximized the association score in the training data. This procedure defined the final genetic perturbation-based gene set for gene MSI2. Finally, we validated the gene set against the target in the test set to ensure it exceeded a minimum association threshold (0.20).
